(+)-Pulegone-200 mg/kg in CMC-Rat-Kidney-3d
Rattus norvegicus, Enrichr library DrugMatrix

Set type: genes differentially expressed in rat or human cells and tissues after a compound
Resource: https://ntp.niehs.nih.gov/drugmatrix/

Up-regulated or higher (288):
Aadat, Abcb6, Abcc4, Abhd14a, Acaa1b, Acaa2, Acox1, Adh1c, Auh, Agxt2, Aifm1, Ak4, Akr1a1, Akr7a3, Alad, Ankrd37, Anp32a, Anp32e, Anxa1, Ap2m1, Apoe, Apoo, Arid2, Atp1b1, Atp6ap2,
Atp6v0e2, Bcap31, Bdh2, Bpnt1, Bri3, Btbd2, C13h1orf115, C1qbp, C7h8orf82, Calml4, Cd63, Cdc42, Cdk11bl1, Cdo1, Cela1, Chdh, Chmp5, Chst10, Ciapin1, Cisd3, Cltc, Cndp1, Col4a5, Commd5, Cpt1a,
Crat, Cryab, Csde1, Cstb, Cth, Ctsh, Cubn, Cyb5a, Cyp2e1, Cyp4a8, Dab2ip, Dcn, Decr1, Depp1, Dgkg, Dhtkd1, Dnaja2, Dnttip2, Dpp4, Dsp, Dus1l, Echs1, Eci3, Ehhadh, Eif2s1,
Eif3g, Emc3, Epcam, Ephx1, Eps8, Ergic1, Esd, Etnk1, Ezr, Fbh1, Fbxw5, Fhl1, Fmo1, Fmo3, Fmo5, Folr1, Fst, G0s2, G3bp2, G6pc1, Gabarap, Galm, Gars1, Gclc, Gclm,
Gda, Gdi2, Gldc, Glul, Glyatl2, Gnmt, Gnpnat1, Golga7, Grhpr, Gsr, Gss, Gsta2, Gstm1, Gsta3, Gstp1, Gstt3, Haao, Hacl1, Hadh, Hao2, Hnrnpk, Hrg, Hspa8, Hspb6, Id3, Idh3g,
Igfbp3, Inhbe, Inmt, Ipmk, Itm2c, Itprid2, Jade1, Jagn1, Kcna2, Kctd6, Kdelr1, Khk, Kiaa1191, Klc4, Pnp, Kmo, Krt7, Kti12, Lamp2, Larp4b, Ldhb, LOC100125365, LOC120102456, Luc7l2, Lyplal1,
Maf1, Mat2b, Mcrip2, Med25, Mgat4b, Mgll, Mgp, Mgst1, Minpp1, Mpst, Mrfap1, Mrpl15, Mrpl43, Mrps18b, Mrps35, Mrps7, Msrb1, Mtarc2, Nap1l4, Nat8f3, Ndel1, Ndufa3, Nedd4, Nherf1, Nipsnap1,
Nit1, Nlgn2, Nqo1, Nr0b2, Nr1d2, Nr1h3, Nr1h4, Nus1, Odc1, Osgin1, Pacsin2, Pah, Pbld1, Pcbp1, Pccb, Pck1, Pecr, Pfdn2, Pgrmc1, Phb2, Plpbp, Pnpla2, Pc, Popdc2, Ppfia4,
Ppp1cb, Ppp2ca, Prdx1, Prelid1, Prkar2a, Prodh1, Prodh2, Prss8, Psma2, Ptpn21, Pttg1ip, Puf60, Pxmp4, Pyroxd2, Rab29, Rad23b, Rarres2, Rbbp7, Rbm39, Retsat, Rexo4, RGD1564906, Rhoa, Rmnd5a, Rnase4,
Rnf181, Rps17, Rps3a, Rps8, Rpsa, Rtcb, Sdcbp, Sdhb, Sdhd, Sec31a, Secisbp2l, Selenbp1, Selenop, Septin4, Slc13a2, Slc22a12, Slc25a10, Slc27a2, Slc2a2, Slc30a9, Slc37a4, Slc3a1, Slc4a4, Slc6a18, Slu7,
Smagp, Snx5, Sptbn1, Stard7, Stradb, Stt3b, Sulf2, Sult1a1, Sypl1, Taf4, Taldo1, Thnsl2, Timm17a, Tmed9, Tmem150a, Tmem205, Tmem252, Tmlhe, Tns1, Top1, Tor1aip1, Tpt1, Trappc13, Tsen34, Txn1,
Txnip, Ube2j2, Ugdh, Ugp2, UGT1A6, Upb1, Uqcrc2, Uso1, Usp2, Wnk4, Zbtb7a, Zfx

Down-regulated or lower (312):
Abhd17c, Acadl, Acadm, Ackr3, Acsm2, Acss2, Acta2, Acy1, Adam10, Adipor2, Aif1, Akap17a, Alas2, Anapc11, Anapc5, Ankmy2, Ankrd13c, Apcs, Aqp7, Armc10, Aspa, Atf3, Atp1b3, Atp5mc1, Atp5pb,
Atp6v1a, Atp9b, Atrnl1, Bckdhb, Bend5, Bkgd, Bmal1, Bnip3l, Bola3, Btg2, C18h18orf32, C5h1orf210, Ca2, Calb1, Calm2, Calm3, Canx, Cavin3, Ccn2, Ccni, Cd74, Cert1, Cfl1, Chchd3, Cisd1,
Clpx, Cltrn, Cmbl, Commd8, Comt, Cops2, Cops9, Cotl1, Cox7a2l, Cox7b, Cpeb4, Crtap, Cryz, Ctsd, Cwc27, Cx3cl1, Cxcl10, Cxcl12, Cxxc5, Cyb5b, Cycs, Dao, Dcxr, Ddc, Ddit4l,
Defb1, Degs1, Dhrs1, Dlat, Dnajc15, Dnpep, Dohh, Dpp7, Dram2, Dusp2, Dusp7, Echdc1, Echdc2, Eef2, Egf, Ehd1, Ei24, Eif4g2, Eln, Entpd4, Ephx2, Espn, Ethe1, Fads1, Fahd2a,
Fbp1, Fcgr3a, Fgf9, Flna, Fmc1, Fos, Fth1, Fundc1, Furin, Fxyd2, Gadd45a, Gatm, Gbe1, Gc, Gng13, Gpx3, Grem1, H1f0, Hbs1l, Hexa, HIST1H4B, Hp1bp3, Hpcal1, Hsd11b2, Hspa4,
Hspe1, Iah1, Ibsp, Id2, Idi1, Ier2, Ifrd1, Igfbp5, Igsf11, Immt, Inpp5f, Irf1, Irf2bpl, Isoc2b, Junb, Jup, Kank1, Kat5, Klc1, Klhdc8a, Kmt5c, Lactb2, Lage3, Lamp1, Lamtor1,
Laptm4b, Ldha, Ldhal1, Lgals3bp, Lgalsl, Lmcd1, LOC100910973, LOC302085, Lrp2, Lrpap1, Lsp1, Lyz2, Mal2, Manba, Map4k3, Marcks, Med1, Mpc1, Mpnd, Mrps23, Mrps25, Mrps5, Msmo1, Mtmr11, Myadm,
Ncbp1, Ndrg1, Ndufa5, Ndufb5, Ndufs7, Nedd8, Nid2, Ninj1, Nme2, Nr2f6, Nrep, P4hb, Pabir1, Pcolce, Pdia3, Pebp1, Perp, Pitpnb, Pklr, Plac8, Plau, Plbd2, Pllp, Pmpca, Pnrc1,
Pnrc2, Polr2f, Ppa1, Ppp1cc, Ppp2r5c, Prc1, Prdx2, Proc, Prph, Prr13, Psat1, Psma4, Psmb10, Psmb3, Psme1, Psph, Pth2r, PTHR1, Pts, Rab11a, Rab17, Raly, Ran, Ranbp1, Rbp1,
Ren, Retreg1, RGD1561181, RGD1565157, Rin2, Rnasek, Rnaset2, Rpl10, Rpl12, Rpl23, Rps11, Rps19, Rps20, Rps6, RT1-Da, Rtl8a, S100a1, S100a4, Samm50, Scnm1, Scp2, Selenof, Sertad1, Shisa5, Shmt2,
Skap2, Slc16a1, Slc19a1, Slc22a1, Slc22a18, Slc25a4, Slc29a3, Slc45a3, Slc7a12, Slco1a1, Slpi, Snw1, Snx2, Sod1, Sparc, Spop, Spp2, Srsf5, St3gal6, Stat3, Stmn1, Sult1c2a, Swi5, Tacr1, Tagln,
Tagln2, Tbc1d10a, Tbca, Tceal9, Tff3, Tfrc, Tgm2, Tgoln2, Thada, Tmem176a, Tmem223, Tmem50a, Tnc, Tnfrsf9, Tpcn1, Tpm4, Tram1, Trim35, Trir, Tsc22d1, Tuba1b, Tubb5, Tyrobp, Uap1l1, Umod,
Uqcrh, Vapb, Vdac2, Washc3, Wbp2, Wfdc2, Xpr1, Ybx3, Ypel3, Zeb1, Zfp36l1, Zfp638
